# Minodronic acid_HEC-1-A

Organism: Homo sapiens
Source: Harmonizome dataset Tahoe Therapeutics Tahoe 100M Perturbation Atlas
Set type: drug perturbation
Association: gene-drug perturbation associations by differential expression of gene following drug perturbation
Measurement: gene expression by RNA-seq

Minodronic acid perturbation in HEC-1-A cell line (Tahoe Therapeutics)

Increased expression (100):
- LAMB3 (laminin subunit beta 3)
- MYH9 (myosin heavy chain 9)
- APP (amyloid beta precursor protein)
- SMAD3 (SMAD family member 3)
- PABPC1 (poly(A) binding protein cytoplasmic 1)
- ACTG1 (actin gamma 1)
- PLEC (plectin)
- TMSB4X (thymosin beta 4 X-linked)
- TXNRD1 (thioredoxin reductase 1)
- EEF2 (eukaryotic translation elongation factor 2)
- AHNAK (AHNAK nucleoprotein)
- LAMC2 (laminin subunit gamma 2)
- MT2A (metallothionein 2A)
- ACTN4 (actinin alpha 4)
- YWHAZ (tyrosine 3-monooxygenase/tryptophan 5-monooxygenase activation protein zeta)
- SIPA1L3 (signal induced proliferation associated 1 like 3)
- SNX9 (sorting nexin 9)
- ANLN (anillin, actin binding protein)
- H1-0 (H1.0 linker histone)
- P4HA1 (prolyl 4-hydroxylase subunit alpha 1)
- PPP1R15A (protein phosphatase 1 regulatory subunit 15A)
- DCBLD2 (discoidin, CUB and LCCL domain containing 2)
- MKI67 (marker of proliferation Ki-67)
- TRIO (trio Rho guanine nucleotide exchange factor)
- SEPTIN9 (septin 9)
- EZR (ezrin)
- ERRFI1 (ERBB receptor feedback inhibitor 1)
- WWC1 (WW and C2 domain containing 1)
- KRT7 (keratin 7)
- TOP2A (DNA topoisomerase II alpha)
- NUCKS1 (nuclear casein kinase and cyclin dependent kinase substrate 1)
- IQGAP1 (IQ motif containing GTPase activating protein 1)
- HSP90AB1 (heat shock protein 90 alpha family class B member 1)
- H1-4 (H1.4 linker histone, cluster member)
- MACF1 (microtubule actin crosslinking factor 1)
- ITPR3 (inositol 1,4,5-trisphosphate receptor type 3)
- USP9X (ubiquitin specific peptidase 9 X-linked)
- LAMA4 (laminin subunit alpha 4)
- B2M (beta-2-microglobulin)
- ASAP2 (ArfGAP with SH3 domain, ankyrin repeat and PH domain 2)
- MATR3 (matrin 3)
- SFTPA2 (surfactant protein A2)
- SPTAN1 (spectrin alpha, non-erythrocytic 1)
- TAF15 (TATA-box binding protein associated factor 15)
- DDX5 (DEAD-box helicase 5)
- CLTC (clathrin heavy chain)
- NPEPPS (aminopeptidase puromycin sensitive)
- HSPA8 (heat shock protein family A (Hsp70) member 8)
- PRRC2C (proline rich coiled-coil 2C)
- SPTBN1 (spectrin beta, non-erythrocytic 1)
- HSPD1 (heat shock protein family D (Hsp60) member 1)
- ECT2 (epithelial cell transforming 2)
- OGA (O-GlcNAcase)
- HSP90AA1 (heat shock protein 90 alpha family class A member 1)
- ERO1A (endoplasmic reticulum oxidoreductase 1 alpha)
- ANXA2 (annexin A2)
- HNRNPA2B1 (heterogeneous nuclear ribonucleoprotein A2/B1)
- CANX (calnexin)
- LMNA (lamin A/C)
- MPRIP (myosin phosphatase Rho interacting protein)
- HELZ (helicase with zinc finger)
- YEATS2 (YEATS domain containing 2)
- BHLHE40 (basic helix-loop-helix family member e40)
- ANXA1 (annexin A1)
- GBE1 (1,4-alpha-glucan branching enzyme 1)
- KPNB1 (karyopherin subunit beta 1)
- EMP1 (epithelial membrane protein 1)
- CALM2 (calmodulin 2)
- PGK1 (phosphoglycerate kinase 1)
- NPM1 (nucleophosmin 1)
- HNRNPUL1 (heterogeneous nuclear ribonucleoprotein U like 1)
- G3BP1 (G3BP stress granule assembly factor 1)
- APOL1 (apolipoprotein L1)
- PARP4 (poly(ADP-ribose) polymerase family member 4)
- TUBB (tubulin beta class I)
- VCL (vinculin)
- NEDD4L (NEDD4 like E3 ubiquitin protein ligase)
- FOSL1 (FOS like 1, AP-1 transcription factor subunit)
- KDM3A (lysine demethylase 3A)
- WDR45B (WD repeat domain 45B)
- RPLP0 (ribosomal protein lateral stalk subunit P0)
- HNRNPA1 (heterogeneous nuclear ribonucleoprotein A1)
- UGCG (UDP-glucose ceramide glucosyltransferase)
- LMAN1 (lectin, mannose binding 1)
- MACC1 (MET transcriptional regulator MACC1)
- ABCC3 (ATP binding cassette subfamily C member 3)
- IGF2BP2 (insulin like growth factor 2 mRNA binding protein 2)
- YBX3 (Y-box binding protein 3)
- EIF4A1 (eukaryotic translation initiation factor 4A1)
- EEF1A1 (eukaryotic translation elongation factor 1 alpha 1)
- ITGB1 (integrin subunit beta 1)
- TPM4 (tropomyosin 4)
- UBR4 (ubiquitin protein ligase E3 component n-recognin 4)
- SH3KBP1 (SH3 domain containing kinase binding protein 1)
- PTMA (prothymosin alpha)
- RNF145 (ring finger protein 145)
- VEZT (vezatin, adherens junctions transmembrane protein)
- KLF6 (KLF transcription factor 6)
- YWHAE (tyrosine 3-monooxygenase/tryptophan 5-monooxygenase activation protein epsilon)
- XPO1 (exportin 1)

Decreased expression (100):
RPS12, RPL37A, UBE2E2, RAD51B, TMSB10, ZBTB20, INTS6, HSP90B1, IMMP2L, RHEX, RPL28, FHIT, RPS29, BRIP1, RPL31, PRELID2, EGFR, MBNL1, ADAM32, CCDC138, BICD1, RPS17, RPL35, RPS3, GPRC5A,
HMGA2, RPLP2, TIMP2, RPS23, N4BP2L2, RPS8, RPL9, NDUFAF2, RFC3, ENO2, PCSK5, TAS2R14, IGFBP3, PTPRK, DLC1, RBMS3, AGRN, MBD5, ATXN1, GPR39, RPS25, NABP1, GAPDH, GULP1, RPS13,
GPATCH2L, RPS15, ZSWIM6, FTH1, SHANK2, RPS11, CMSS1, RTN3, FRAS1, SLC38A2, DNAJC9, GLIS3, SPATA13, RPS6KA2, RPS10, PCED1B, SNX14, UBAP2, KRT86, RPL36, AEBP2, ZRANB3, MACROD2, MAML2, PLCB4,
DSCAML1, RCOR1, NAALADL2, UGT2B7, RPS27A, HELLS, SHISA5, ATG7, PCNX4, SH3TC2, CFAP44, ASPH, LARP1B, ERBIN, HMGA1, PHF3, TBCA, WDR49, ERC1, RPL13A, LAMA5, YWHAB, NHS, TRIM25, EPC2
